Organism: Rattus norvegicus
Source: Enrichr library DrugMatrix
Set type: genes differentially expressed in rat or human cells and tissues after a compound
Resource: https://ntp.niehs.nih.gov/drugmatrix/

Up-regulated or higher (298):
Acadm, Acta2, Ada, Adam15, Adamts9, Adgre5, Ahcy, Aif1, Akt1, Alox5, Alox5ap, Anpep, Anxa1, Ap2m1, Apoa1, Apoe, Arap1, Arhgdib, Arrb2, Atp1b1, Atp5f1d, Atp5pb, Atp6v1c1, Atp6v1f, Baz1a,
Bola1, Bri3, C1qa, C1qb, C1qc, C2, C5ar1, Ca3, Calm2, Camk2g, Canx, Cavin3, Cbln2, Ccdc80, Ccl2, Ccl6, Cd44, Cd47, Cd63, Cd74, Cdc42, Cdh1, Cdkn1c, Cdo1, Ceacam1,
Cebpd, Cept1, Cert1, Cfl1, Chst12, Cib1, Clec4a, Clec4a3, Clic2, Clk4, Cln6, Clns1a, Cma1, Col1a1, Cops9, Coro1b, Cotl1, Cox5a, Coxfa4l3, Cpa3, Crym, Csde1, Cstb, Ctla2a, Ctsc,
Ctsf, Ctss, Cxcl12, Dcn, Degs1, Dgat2, Dnaja2, Dnase1l3, Dnase2b, Dpp7, Dynll1, Eif4a1, Eif4ebp1, Emc10, Ethe1, Fabp4, Farsb, Fbxw11, Fcer1a, Fcgr1a, Fcgr3a, Fcgrt, Fcna, Flna, Fmnl1,
Fmo1, Fth1, G0s2, G6pd, Gadd45a, Gask1b, Gbe1, Gja1, Glmp, Glul, Gmfg, Gnai3, Gpc1, Gpnmb, Gpsm3, Gpx3, Gpx8, Grn, Gstp1, Gtf3c1, Hck, Hexa, Hmga2, Hmox1, Hp,
Hprt1, Hspa8, Ibsp, Id3, Ifngr1, Il16, Il1b, Inpp5b, Itgb2, Itm2c, Kcnk6, Kdelr2, Pnp, Kmt5c, Lamp1, Lamtor4, Laptm5, Lat, Lbr, Lcn2, Lcp1, Lcp2, Ldha, Lgals3, Lilrb4,
Litaf, LOC100910973, LOC498277, LOC685020, Lrg1, Lrp1, Lsp1, Lypla2, Lyz2, Macir, Maf, Map4k2, Ebf3, Marcks, Med10, Mgmt, Minpp1, Mmp9, Mpnd, Mrpl17, Msrb1, Mt3, Mtarc2, Mxd4, Myadm,
Myh9, Myof, Ndufa5, Nedd8, Nfe2l2, Nherf1, Ninj1, Nkg7, Nnat, Npy, Oas1k, Ogfrl1, Osgin1, Ostf1, P2rx1, Pcolce, Pcyt1a, Pdlim1, Pgam1, Pgap2, Pilrb2l2, Plbd1, Plod2, Pmp22, Pparg,
Ppm1b, Ppp1ca, Ppp1cc, Ppp1r18, Ppp3ca, Prdx1, Prex1, Prr13, Psma4, Psma6, Psmb10, Psmb3, Psmb9, Psmc5, Ptpn18, Ptpn7, Ptprc, Ptpro, Pttg1ip, Rab5if, Ralb, Rassf5, Rcn3, RGD1563521, Rgs19,
Rheb, Rhog, Rilpl2, Ripk3, Rnasek, Rnasel, Rnaset2, Rnh1, Rpl10, Rpl6, Rps10, Rps3a, Rraga, RT1-Da, RT1-DMa, RT1-DMb, S100a16, Scamp2, Sdcbp, Sdf2l1, Selenop, Selenow, Septin1, Septin9, Serp1,
Sh3bgrl3, Shisa5, Skap2, Slc12a2, Slc40a1, Slco2b1, Smap2, Smpd1, Snw1, Xdh, Sparc, Spic, Spon1, Spp1, Srsf5, Ssr2, Sub1, Tagln2, Timp2, Tmbim6, Tmem176a, Tnc, Tor1aip1, Tpm2, Tpm4,
Tpp1, Tpsab1, Tpt1, Trir, Tspan12, Tspan3, Tyrobp, Uhrf2, Unc50, Usf2, Vamp4, Vcam1, Vdac2, Vim, Vma22, Vps29, Vps9d1, Vsir, Ypel3, Zfhx4, Zfp36, Zfp36l1, Znrf1

Down-regulated or lower (302):
Abcb10, Abcb6, Abcf1, Acp5, Adora3, Adprs, Adra1b, Adss2, Akr1a1, Akt2, Alad, Alas2, Alox15, Anapc11, Anp32e, Arf5, Arhgap11a, Arhgap8, Arl5c, Asic3, Atosb, Atp1a3, Atp5mc1, Atp5mc3, Atp6ap2,
B3GNT1, Baat, Bach1, Banf1, Bcas2, Bnip3l, Bpgm, Brpf1, Btf3, Btg2, Bzw1, C1qbp, Ca2, Calm3, Capn15, Ccna2, Ccni, Cd36, Cd37, Cd53, Cdc25b, Cdc45, Cdca8, Cdip1, Cdipt,
Cdkn2c, Cdr2, Cdv3l1, Cenpt, Cep85, Chst10, Ckap5, Cmpk1, Cnot8, Cnp, Cnppd1, Cpeb4, Creg1, Cxxc5, Cyb561a3, Cyb5a, Cybc1, Dapk1, Dazap1, Ddx39a, Dek, Dennd5a, Dhrs1, Dhrs11, Dlgap5,
Dnajc9, Dnmt1, Dohh, Dot1l, Dut, Ebf1, Eef1b2, Eef1e1, Eif2s1, Emb, Emc6, Faap24, Fam117a, Fam174a, Fam89b, Fbl, Fbxl5, Fbxo7, Fcf1, Fcnb, Fech, Fen1, Fn3k, Foxa3, Furin,
Gapvd1, Gars1, Gatad2b, Gclm, Ghdc, Glcci1, Gldc, Gle1, Glod5, Gss, Guk1, Gusb, Gypc, H2az2, Hal, Haus4, Hbs1l, Hdac1, Hectd1, Hemgn, Hipk1, Hmbs, Hmgb2, Hnrnpa1, Hnrnpm,
Hopx, Ifrd2, Incenp, Inhbe, Ip6k1, Isca1, Isca2, Itpa, Kcnn4, Kel, Khk, Kif15, Kmt2b, Larp4b, Lig1, Lig4, Limd2, LOC120102456, LOC366772, LOC685548, Lsm14a, Lyl1, Mag, Map2k5, Mat2b,
Mbd3, Med25, Memo1, Mgat3, Mgst1, Mki67, Mknk1, Mkrn1, Mmp14, Mogs, Mpp1, Mpst, Mrfap1, Mrpl28, Mrps23, Mrps5, Msl2, Mthfd2, Ndel1, Ndufb11, Ndufb8, Nedd4l, Nlgn2, Nop53, Npm1,
Nptxr, Nsun2, Nudt16l1, Nup88, Nxt1, Orm1, P2rx2, Pabir1, Pcbp1, Pcsk7, Pecr, Phb2, Pip5k1c, Pkib, Pklr, Plac8, Plcl2, Pnrc2, Polr2c, Polr2g, Popdc2, Ppm1f, Prc1, Prdx2, Prelid1,
Prf1, Prg2, Prph, Prps1, Prpsap2, Psmc2, Psmc4, Psme4, Ptp4a3, Ptpa, Pts, Puf60, Racgap1, Rack1, Rai14, Raly, Ran, Rapsn, Rbbp7, Rbm8a, Rec114, Rexo2, RGD1561181, RGD1564906, Rgr,
Rmnd5a, Rnf10, Rnpep, Rnps1, Rpl10a, Rpl12, Rpl23, Rpl32, Rpl39, Rps15, Rps17, Rps19, Rps6, Rpsa, Rrm1, Rsad2, S100a4, S100b, Sars1, Sdhb, Sert1, Sf3b2, Slc30a9, Slc4a1, Slc6a18,
Slpi, Sltm, Smc3, Smco4, Smox, Snx3, Son, Spc24, Sptbn1, Srgn, Stmn1, Stmp1, Stradb, Supt16h, Syvn1, Tacr1, Tcf19, Tcp1, Tfrc, Thada, Tln1, Tmcc2, Tmed9, Tmem256, Tmem50a,
Tmpo, Tnfsf12, Top1, Tprg1l, Trak2, Trim28, Tuba1b, Tubb4b, Tubb5, Txn1, Txnip, Uba2, Ube2b, Ubl4a, Ubqln4, Ucp2, Urah, Urod, Usp7, Vdac3, Vipr1, Xpo1, Xpo7, Ybx3, Ypel4,
Zfand6, Zfp219

Set: Azathioprine-54 mg/kg in Water-Rat-Bone marrow-5d
